Organism: Homo sapiens
Source: Harmonizome dataset CM4AI KOLF21J CRISPRi Gene Perturbation Atlas
Set type: gene perturbation
Association: gene-gene perturbation associations by differential expression of gene A following perturbation of gene B
Measurement: gene expression by RNA-seq

Increased expression (230):
RSPH10B2, IL2RA, PDF, PAX8, PENK, DPPA3, TTLL8, EBF2, CRYBA1, TRPV6, UBE2U, LIX1, GABRR2, ALDH3B1, PEBP4, NCMAP, SRGN, BHLHA15, ICAM4, FYB2, PODNL1, ADAMTSL4-AS2, ST18, NEUROD2, TMPRSS5,
TMOD4, ARSH, SMCO3, MYBPC3, NDST4, SULT6B1, CD163, OR5A1, CACNG1, CELF6, SERPINA12, GPR52, SLC5A7, TMPRSS11F, OR10A2, SLC25A41, CCL5, MYO1A, SP6, NCCRP1, RPEL1, WNT8B, SOWAHB, MPP4, GAD1,
CYP4F12, GIMAP8, RSPO1, B3GNT8, FOXR1, GJB3, TMEM212, HABP2, SPMAP2L, BEND2, SPRR2A, SLC2A2, APOBEC3G, LRTM3, TMEM40, OR52E5, PARVG, GIPC3, DEFB108B, CCDC9B, CPNE8-AS1, H3C13, H3-7, GLYATL1B, TERB2,
BNIP5, MINAR2, HTD2, DYNAP, COX8C, PGA5, PCDHB10, DMP1, PTPRH, PTPRC, NKX2-4, RS1, ATP6V1B1, HNF4A, TNFRSF14, TNFRSF18, THPO, S100B, SLC45A2, BHLHA9, TLR8, IL6, OR2AT4, PSAPL1, OLAH,
PLVAP, SLC36A3, CPSF4L, LCN1, C11orf16, SLC11A1, SLC6A13, CCDC27, PCDHGA1, SERPINA3, IFI44, GRK1, PCDHGB1, PDCL2, EBF3, GAL3ST2, ITGBL1, CCDC154, ERICH5, KCNA6, DNTT, KISS1, TSPAN19, KCNA2, PPP1R27,
ZNF831, GOLGA8R, MZB1, RAD9B, CFP, SLC25A34, PGR, CHIT1, EPHA5, C7orf33, OTOP2, ITGAM, GPR62, CTSO, IBSP, PCDHGB4, NEUROD1, ABCA13, GRAP2, IL12A, SLFN12L, MEIG1, OR56B1, NUTM2D, DDX4,
SLC7A4, CLCA4, GLT6D1, DMRTC1, CEACAM19, VHLL, SPDYE2B, TMEM215, ZMYND15, B4GALT5, GPNMB, BST1, DMGDH, PAQR4, DENND4A, ATP10D, GFRA2, MYH11, MTFR1, ZNG1E, NAP1L2, ABCB1, ZPBP, WNT9B, TMEM171,
LDLRAD2, IGFL4, LRRC20, ZIC2, ST3GAL5, SKA3, ZYX, TTPAL, MTCP1, PNPLA4, SPATA17, HADHA, PSEN1, TMEM35A, NUBPL, GABRA3, SAYSD1, WDR5, GIT2, SOX7, DUSP10, SMIM10L1, LRRC56, KLHL3, ARFRP1,
SLC51B, DTX1, AP2B1, SLC49A3, TBX22, SMAD6, MICALL2, ENKUR, FLT3, NBPF14, WASHC3, GGA3, BUD31, INKA2, BNIP3L, RANBP3, RPUSD2, USP38, KLC2, ZBED4, ANO4, SLC22A23, MX2, MTARC2, PIKFYVE,
RNF170, LECT2, CLK2, POU2F1, TIMM23

Decreased expression (140):
- GFY (golgi associated olfactory signaling regulator)
- PRAM1 (PML-RARA regulated adaptor molecule 1)
- MUSTN1 (musculoskeletal, embryonic nuclear protein 1)
- LHX6 (LIM homeobox 6)
- MUC1 (mucin 1, cell surface associated)
- CD1D (CD1d molecule)
- SACK1A (scaffolding CK1 anchoring protein A)
- IZUMO1 (izumo sperm-oocyte fusion 1)
- IDO2 (indoleamine 2,3-dioxygenase 2)
- DIO1 (iodothyronine deiodinase 1)
- CD19 (CD19 molecule)
- STK11IP (serine/threonine kinase 11 interacting protein)
- RERG (RAS like estrogen regulated growth inhibitor)
- KRTAP5-11 (keratin associated protein 5-11)
- PPP1R3D (protein phosphatase 1 regulatory subunit 3D)
- ANXA1 (annexin A1)
- SLC5A11 (solute carrier family 5 member 11)
- TRIM74 (tripartite motif containing 74)
- EBI3 (Epstein-Barr virus induced 3)
- ADAMTS18 (ADAM metallopeptidase with thrombospondin type 1 motif 18)
- WNK4 (WNK lysine deficient protein kinase 4)
- C11orf86 (chromosome 11 open reading frame 86)
- KCNRG (potassium channel regulator)
- TBX15 (T-box transcription factor 15)
- AZU1 (azurocidin 1)
- ZNF804B (zinc finger protein 804B)
- NOG (noggin)
- TBX6 (T-box transcription factor 6)
- FBXL22 (F-box and leucine rich repeat protein 22)
- OR51M1 (olfactory receptor family 51 subfamily M member 1)
- C17orf114 (chromosome 17 open reading frame 114)
- C9orf43 (chromosome 9 open reading frame 43)
- RAG1 (recombination activating 1)
- UFSP1 (UFM1 specific peptidase 1)
- ERFE (erythroferrone)
- KLHDC1 (kelch domain containing 1)
- ACP4 (acid phosphatase 4)
- SMPD3 (sphingomyelin phosphodiesterase 3)
- SYT5 (synaptotagmin 5)
- SHISA7 (shisa family member 7)
- ASIC1 (acid sensing ion channel subunit 1)
- LGSN (lengsin, lens protein with glutamine synthetase domain)
- ETNPPL (ethanolamine-phosphate phospho-lyase)
- PCDHGA7 (protocadherin gamma subfamily A, 7)
- ALOXE3 (arachidonate epidermal lipoxygenase 3)
- VCX3B (variable charge X-linked 3B)
- MYO18B (myosin XVIIIB)
- CHRNB1 (cholinergic receptor nicotinic beta 1 subunit)
- YAF2 (YY1 associated factor 2)
- ASH2L (ASH2 like, histone lysine methyltransferase complex subunit)
- BTBD1 (BTB domain containing 1)
- MMP25 (matrix metallopeptidase 25)
- TXNL4A (thioredoxin like 4A)
- CDH6 (cadherin 6)
- NAT16 (N-acetyltransferase 16 (putative))
- DCLRE1C (DNA cross-link repair 1C)
- ZFP30 (ZFP30 zinc finger protein)
- PKD1L3 (polycystin 1 like 3, transient receptor potential channel interacting)
- ZC3HAV1L (ZC3HAV1 like)
- PPP4R1 (protein phosphatase 4 regulatory subunit 1)
- CLK4 (CDC like kinase 4)
- TMOD2 (tropomodulin 2)
- SUPT16H (SPT16 homolog, facilitates chromatin remodeling subunit)
- PRH1-TAS2R14 (PRH1-TAS2R14 readthrough)
- GTF2IRD2 (GTF2I repeat domain containing 2)
- SPAST (spastin)
- OLFM3 (olfactomedin 3)
- HIVEP3 (HIVEP zinc finger 3)
- SGMS2 (sphingomyelin synthase 2)
- MYORG (myogenesis regulating glycosidase)
- HFE (homeostatic iron regulator)
- RNASE4 (ribonuclease A family member 4)
- EFNB1 (ephrin B1)
- GSTO1 (glutathione S-transferase omega 1)
- ADCY6 (adenylate cyclase 6)
- PIWIL2 (piwi like RNA-mediated gene silencing 2)
- GSTM3 (glutathione S-transferase mu 3)
- CHD8 (chromodomain helicase DNA binding protein 8)
- CDC27 (cell division cycle 27)
- ZNF70 (zinc finger protein 70)
- SMG1 (SMG1 nonsense mediated mRNA decay associated PI3K related kinase)
- STEAP1 (STEAP family member 1)
- CUL1 (cullin 1)
- GOLGB1 (golgin B1)
- SCD5 (stearoyl-CoA desaturase 5)
- SPARCL1 (SPARC like 1)
- CYSRT1 (cysteine rich tail 1)
- FLACC1 (flagellum associated containing coiled-coil domains 1)
- CLTCL1 (clathrin heavy chain like 1)
- TSR1 (TSR1 ribosome maturation factor)
- PPT2 (palmitoyl-protein thioesterase 2)
- PUSL1 (pseudouridine synthase like 1)
- TSPAN12 (tetraspanin 12)
- TYSND1 (trypsin like peroxisomal matrix peptidase 1)
- GPI (glucose-6-phosphate isomerase)
- SNX6 (sorting nexin 6)
- COA3 (cytochrome c oxidase assembly factor 3)
- SMG9 (SMG9 nonsense mediated mRNA decay factor)
- CDHR4 (cadherin related family member 4)
- APOOL (apolipoprotein O like)
- ATG4A (autophagy related 4A cysteine peptidase)
- EFNA1 (ephrin A1)
- PAOX (polyamine oxidase)
- BAZ1A (bromodomain adjacent to zinc finger domain 1A)
- PSMB4 (proteasome 20S subunit beta 4)
- TASP1 (taspase 1)
- NAGA (alpha-N-acetylgalactosaminidase)
- SYMPK (symplekin scaffold protein)
- FAM227A (family with sequence similarity 227 member A)
- PGAP6 (post-GPI attachment to proteins 6)
- PTDSS2 (phosphatidylserine synthase 2)
- NUP133 (nucleoporin 133)
- PDIA3 (protein disulfide isomerase family A member 3)
- GSE1 (Gse1 coiled-coil protein)
- INTS4 (integrator complex subunit 4)
- AVEN (apoptosis and caspase activation inhibitor)
- ZNF585B (zinc finger protein 585B)
- TNIK (TRAF2 and NCK interacting kinase)
- ZNF383 (zinc finger protein 383)
- EEF1G (eukaryotic translation elongation factor 1 gamma)
- SNX7 (sorting nexin 7)
- BTBD9 (BTB domain containing 9)
- CHRM5 (cholinergic receptor muscarinic 5)
- TMEM17 (transmembrane protein 17)
- SIRT7 (sirtuin 7)
- MRPL57 (mitochondrial ribosomal protein L57)
- KDM3B (lysine demethylase 3B)
- RAB2B (RAB2B, member RAS oncogene family)
- UBE2I (ubiquitin conjugating enzyme E2 I)
- EFR3B (EFR3 homolog B)
- CCND2 (cyclin D2)
- EEF1AKMT2 (EEF1A lysine methyltransferase 2)
- DDX60L (DExD/H-box 60 like)
- DUSP18 (dual specificity phosphatase 18)
- CD247 (CD247 molecule)
- FAM13C (family with sequence similarity 13 member C)
- WDR27 (WD repeat domain 27)
- HDAC2 (histone deacetylase 2)
- KAT7 (lysine acetyltransferase 7)
- PTH2R (parathyroid hormone 2 receptor)

Gene set: ALAS1
5'-aminolevulinate synthase 1. This gene encodes the mitochondrial enzyme which is catalyzes the rate-limiting step in heme (iron-protoporphyrin) biosynthesis. The enzyme encoded by this gene is the housekeeping enzyme; a separate gene encodes a form of the enzyme that is specific for erythroid tissue. The level of the mature encoded protein is regulated by heme: high levels of heme down-regulate the mature enzyme in mitochondria while low heme levels up-regulate. A pseudogene of this gene is located on chromosome 12. Alternative splicing results in multiple transcript variants encoding different isoforms. [provided by RefSeq, Jan 2015] (NCBI Entrez Gene Database, 211)
